Organism: Homo sapiens
Source: Harmonizome dataset PerturbAtlas Signatures of Differentially Expressed Genes for Gene Perturbations
Set type: gene perturbation
Association: gene-gene perturbation associations by differential expression of gene A following perturbation of gene B
Measurement: gene expression by RNA-seq

Increased expression (100):
TGFB1 LDHA EEF2 RPS11 RPS16 RPS15 RPS14 RPS19 RPS18 HSP90AB1 RPL14 PTMS NPM1 ACTG1 FLII RPL27A RPL13A RPLP2 RPLP1 RPLP0 PHB2 LUC7L3 TM4SF1 SLC25A3 RPL15
RPL17 RPS9 RPS8 RPSA RPL29 RPL28 RPL24 RPL27 SF3B1 TPT1 MYH9 RPS2 RPS3 RPS5 RPL10 RPL13 RPL18 RPL19 RPS27A HSP90AA1 HSPA9 HSPA8 RPS7 RPS6 RPL10A
RPL12 RPS25 RPS20 MRPS12 FASN RPL8 RPL9 RPL6 RPL4 RPL3 SCD RPS24 RPS27 RPL37A RPL18A CCNA2 EEF1A1 SLC38A2 UBA52 HSPD1 TPI1 RPL7A ITGB1 COL6A2 RPL7
RACK1 P4HB LGALS1 HSP90B1 GNAS GAPDH RPL36 RPL34 RPL35 RPL32 RPL30 RPL31 RPL37 RHOA FLNA B2M APP LMNA CANX BTF3 EIF3E RPL35A FLNC EEF1B2 BSG

Decreased expression (100):
- SPEG (striated muscle enriched protein kinase)
- TNC (tenascin C)
- CDC42 (cell division cycle 42)
- TNNT3 (troponin T3, fast skeletal type)
- TNNI2 (troponin I2, fast skeletal type)
- MOV10 (Mov10 RNA helicase)
- MYL11 (myosin light chain 11)
- TGFBR3 (transforming growth factor beta receptor 3)
- DNM1 (dynamin 1)
- NDRG1 (N-myc downstream regulated 1)
- PCOLCE (procollagen C-endopeptidase enhancer)
- CLEC11A (C-type lectin domain containing 11A)
- SH3BGRL3 (SH3 domain binding glutamate rich protein like 3)
- POSTN (periostin)
- CDKN1A (cyclin dependent kinase inhibitor 1A)
- IGFBP6 (insulin like growth factor binding protein 6)
- GMNN (geminin DNA replication inhibitor)
- WWTR1 (WW domain containing transcription regulator 1)
- PAEP (progestagen associated endometrial protein)
- SMIM3 (small integral membrane protein 3)
- PERP (p53 apoptosis effector related to PMP22)
- GFPT2 (glutamine--fructose-6-phosphate transaminase 2)
- TSC22D1 (TSC22 domain family member 1)
- TRPV3 (transient receptor potential cation channel subfamily V member 3)
- LTBP1 (latent transforming growth factor beta binding protein 1)
- DAP (death associated protein)
- SERPINA1 (serpin family A member 1)
- TOP1 (DNA topoisomerase I)
- CHUK (component of inhibitor of nuclear factor kappa B kinase complex)
- STX1A (syntaxin 1A)
- DUSP6 (dual specificity phosphatase 6)
- TNNC2 (troponin C2, fast skeletal type)
- MYH2 (myosin heavy chain 2)
- MYH1 (myosin heavy chain 1)
- MYH4 (myosin heavy chain 4)
- BGN (biglycan)
- NGEF (neuronal guanine nucleotide exchange factor)
- RNF182 (ring finger protein 182)
- PHTF1 (putative homeodomain transcription factor 1)
- ACTA1 (actin alpha 1, skeletal muscle)
- SH3PXD2A (SH3 and PX domains 2A)
- CKM (creatine kinase, M-type)
- CXCL14 (C-X-C motif chemokine ligand 14)
- ADGRG1 (adhesion G protein-coupled receptor G1)
- SSBP3 (single stranded DNA binding protein 3)
- BCL10 (BCL10 immune signaling adaptor)
- ADGRB1 (adhesion G protein-coupled receptor B1)
- SASH1 (SAM and SH3 domain containing 1)
- PLEK2 (pleckstrin 2)
- SPATS2 (spermatogenesis associated serine rich 2)
- ITGA2 (integrin subunit alpha 2)
- SFRP1 (secreted frizzled related protein 1)
- PRAG1 (PEAK1 related, kinase-activating pseudokinase 1)
- PKIA (cAMP-dependent protein kinase inhibitor alpha)
- TNFRSF25 (TNF receptor superfamily member 25)
- F2RL1 (F2R like trypsin receptor 1)
- FHL2 (four and a half LIM domains 2)
- MAP3K12 (mitogen-activated protein kinase kinase kinase 12)
- PREX1 (phosphatidylinositol-3,4,5-trisphosphate dependent Rac exchange factor 1)
- IGFBP7 (insulin like growth factor binding protein 7)
- AKIRIN1 (akirin 1)
- PTPN22 (protein tyrosine phosphatase non-receptor type 22)
- GADD45A (growth arrest and DNA damage inducible alpha)
- ITGB3 (integrin subunit beta 3)
- LPCAT1 (lysophosphatidylcholine acyltransferase 1)
- VGF (VGF nerve growth factor inducible)
- TRNP1 (TMF1 regulated nuclear protein 1)
- SHANK1 (SH3 and multiple ankyrin repeat domains 1)
- RIN1 (Ras and Rab interactor 1)
- SIPA1L1 (signal induced proliferation associated 1 like 1)
- CTSZ (cathepsin Z)
- CTSS (cathepsin S)
- NECTIN1 (nectin cell adhesion molecule 1)
- SLC4A8 (solute carrier family 4 member 8)
- RHPN1 (rhophilin Rho GTPase binding protein 1)
- IL4R (interleukin 4 receptor)
- GPAT3 (glycerol-3-phosphate acyltransferase 3)
- PXDN (peroxidasin)
- ARL4C (ARF like GTPase 4C)
- GALNT6 (polypeptide N-acetylgalactosaminyltransferase 6)
- LOXL1 (lysyl oxidase like 1)
- EIF4EBP2 (eukaryotic translation initiation factor 4E binding protein 2)
- SPARC (secreted protein acidic and cysteine rich)
- SDC1 (syndecan 1)
- EPHB2 (EPH receptor B2)
- CORO2B (coronin 2B)
- GALNT16 (polypeptide N-acetylgalactosaminyltransferase 16)
- COL5A1 (collagen type V alpha 1 chain)
- COL5A2 (collagen type V alpha 2 chain)
- TMCC3 (transmembrane and coiled-coil domain family 3)
- IL13RA2 (interleukin 13 receptor subunit alpha 2)
- DES (desmin)
- CPM (carboxypeptidase M)
- HMOX1 (heme oxygenase 1)
- NTSR1 (neurotensin receptor 1)
- FUT8 (fucosyltransferase 8)
- MMP1 (matrix metallopeptidase 1)
- IRF2BPL (interferon regulatory factor 2 binding protein like)
- TNFRSF10D (TNF receptor superfamily member 10d)
- ATP2A1 (ATPase sarcoplasmic/endoplasmic reticulum Ca2+ transporting 1)

Gene list: Perturb_16455_KO_CHUK_SRP229998
KO perturbation targeting CHUK in skin xenograft tumor (lung cancer cell H1299) tissue (Study accession: SRP229998) (PerturbAtlas)
